Organism: Homo sapiens
Source: Enrichr library LINCS L1000 Chem Pert
Set type: genes differentially expressed after treatment with a drug or compound
Resource: https://clue.io/

Up-regulated or higher (23):
- C11orf71 (chromosome 11 open reading frame 71)
- HAVCR1 (hepatitis A virus cellular receptor 1)
- ZNF93 (zinc finger protein 93)
- ITGB2 (integrin subunit beta 2)
- FDPS (farnesyl diphosphate synthase)
- STX1A (syntaxin 1A)
- AVEN (apoptosis and caspase activation inhibitor)
- BEX4 (brain expressed X-linked 4)
- SCYL3 (SCY1 like pseudokinase 3)
- NTRK2 (neurotrophic receptor tyrosine kinase 2)
- DTNA (dystrobrevin alpha)
- PRCP (prolylcarboxypeptidase)
- CDC14A (cell division cycle 14A)
- AMPD1 (adenosine monophosphate deaminase 1)
- RAE1 (ribonucleic acid export 1)
- ZSCAN12 (zinc finger and SCAN domain containing 12)
- APEH (acylaminoacyl-peptide hydrolase)
- DNAJC6 (DnaJ heat shock protein family (Hsp40) member C6)
- ZRSR2 (zinc finger CCCH-type, RNA binding motif and serine/arginine rich 2)
- ASAP2 (ArfGAP with SH3 domain, ankyrin repeat and PH domain 2)
- NRP1 (neuropilin 1)
- CCDC59 (coiled-coil domain containing 59)
- PTGDR (prostaglandin D2 receptor)

Down-regulated or lower (11):
APOC4, CALY, DAG1, EDNRB, FAM234B, GRN, HLA-DRA, HSPH1, LYRM1, MELK, RNMT

Set: CPC012 PC3 24H-t5835550-10.0
